Organism: Homo sapiens
Source: Enrichr library LINCS L1000 Chem Pert
Set type: genes differentially expressed after treatment with a drug or compound
Resource: https://clue.io/

Up-regulated or higher (94):
- C1QA (complement C1q A chain)
- PHKA1 (phosphorylase kinase regulatory subunit alpha 1)
- BAIAP3 (BAI1 associated protein 3)
- FASTKD5 (FASTK mitochondrial RNA regulator 5)
- BCAS3 (BCAS3 microtubule associated cell migration factor)
- IGF1R (insulin like growth factor 1 receptor)
- PLCE1 (phospholipase C epsilon 1)
- PGAM1 (phosphoglycerate mutase 1)
- KAT6B (lysine acetyltransferase 6B)
- HLA-DRA (major histocompatibility complex, class II, DR alpha)
- ENDOU (endonuclease, poly(U) specific)
- FRZB (frizzled related protein)
- ASB4 (ankyrin repeat and SOCS box containing 4)
- GCLC (glutamate-cysteine ligase catalytic subunit)
- IL6ST (interleukin 6 cytokine family signal transducer)
- HSPH1 (heat shock protein family H (Hsp110) member 1)
- INTS9 (integrator complex subunit 9)
- NCR1 (natural cytotoxicity triggering receptor 1)
- DOCK6 (dedicator of cytokinesis 6)
- PER2 (period circadian regulator 2)
- EIF5A (eukaryotic translation initiation factor 5A)
- NUDT9 (nudix hydrolase 9)
- CFAP68 (cilia and flagella associated protein 68)
- ACSF2 (acyl-CoA synthetase family member 2)
- CRBN (cereblon)
- MISP (mitotic spindle positioning)
- CCKAR (cholecystokinin A receptor)
- ADRA1A (adrenoceptor alpha 1A)
- ADH5 (alcohol dehydrogenase 5 (class III), chi polypeptide)
- CPD (carboxypeptidase D)
- COPZ1 (coat protein complex I subunit zeta 1)
- ARHGAP12 (Rho GTPase activating protein 12)
- CDK18 (cyclin dependent kinase 18)
- ALPG (alkaline phosphatase, germ cell)
- DNMT1 (DNA methyltransferase 1)
- APMAP (adipocyte plasma membrane associated protein)
- NPAT (nuclear protein, coactivator of histone transcription)
- KRT4 (keratin 4)
- MPZL1 (myelin protein zero like 1)
- CYP2W1 (cytochrome P450 family 2 subfamily W member 1)
- CEP76 (centrosomal protein 76)
- CROCCP3 (CROCC pseudogene 3)
- ING1 (inhibitor of growth family member 1)
- CACYBP (calcyclin binding protein)
- EXT1 (exostosin glycosyltransferase 1)
- CHAC1 (ChaC glutathione specific gamma-glutamylcyclotransferase 1)
- CEP104 (centrosomal protein 104)
- TBC1D1 (TBC1 domain family member 1)
- INF2 (inverted formin 2)
- DDX4 (DEAD-box helicase 4)
- CCHCR1 (coiled-coil alpha-helical rod protein 1)
- CD3G (CD3 gamma subunit of T-cell receptor complex)
- PAX4 (paired box 4)
- CCKBR (cholecystokinin B receptor)
- CUL4B (cullin 4B)
- CPSF4 (cleavage and polyadenylation specific factor 4)
- ATP5MJ (ATP synthase membrane subunit j)
- CLEC16A (C-type lectin domain containing 16A)
- TAF4 (TATA-box binding protein associated factor 4)
- ACAA2 (acetyl-CoA acyltransferase 2)
- AAGAB (alpha and gamma adaptin binding protein)
- CAPG (capping actin protein, gelsolin like)
- ADAM17 (ADAM metallopeptidase domain 17)
- GRID2 (glutamate ionotropic receptor delta type subunit 2)
- PAGR1 (PAXIP1 associated glutamate rich protein 1)
- CUL5 (cullin 5)
- ATRAID (all-trans retinoic acid induced differentiation factor)
- EGFR (epidermal growth factor receptor)
- RAB3GAP1 (RAB3 GTPase activating protein catalytic subunit 1)
- PDLIM4 (PDZ and LIM domain 4)
- WASHC3 (WASH complex subunit 3)
- ITGB1BP1 (integrin subunit beta 1 binding protein 1)
- CERS4 (ceramide synthase 4)
- SLC25A13 (solute carrier family 25 member 13)
- ANKRA2 (ankyrin repeat family A member 2)
- HEY1 (hes related family bHLH transcription factor with YRPW motif 1)
- PATJ (PATJ crumbs cell polarity complex component)
- CYP2E1 (cytochrome P450 family 2 subfamily E member 1)
- ABHD6 (abhydrolase domain containing 6, acylglycerol lipase)
- MTHFD2 (methylenetetrahydrofolate dehydrogenase (NADP+ dependent) 2, methenyltetrahydrofolate cyclohydrolase)
- CYLD (CYLD lysine 63 deubiquitinase)
- USP15 (ubiquitin specific peptidase 15)
- DUSP7 (dual specificity phosphatase 7)
- DYRK1B (dual specificity tyrosine phosphorylation regulated kinase 1B)
- KCNMA1 (potassium calcium-activated channel subfamily M alpha 1)
- DUSP6 (dual specificity phosphatase 6)
- MLEC (malectin)
- PWP1 (PWP1 homolog, endonuclein)
- IPO9 (importin 9)
- TCP11L1 (t-complex 11 like 1)
- TCEAL4 (transcription elongation factor A like 4)
- MAPRE3 (microtubule associated protein RP/EB family member 3)
- ALDH7A1 (aldehyde dehydrogenase 7 family member A1)
- CREB1 (cAMP responsive element binding protein 1)

Down-regulated or lower (92):
- ADCY2 (adenylate cyclase 2)
- CEP164 (centrosomal protein 164)
- GABRA4 (gamma-aminobutyric acid type A receptor subunit alpha4)
- AKR1C1 (aldo-keto reductase family 1 member C1)
- SLC38A6 (solute carrier family 38 member 6)
- HNF4A (hepatocyte nuclear factor 4 alpha)
- NAV2 (neuron navigator 2)
- CTNNA1 (catenin alpha 1)
- HTR3A (5-hydroxytryptamine receptor 3A)
- NUDT7 (nudix hydrolase 7)
- DSN1 (DSN1 component of MIS12 kinetochore complex)
- APC (APC regulator of Wnt signaling pathway)
- EGFR (epidermal growth factor receptor)
- PLXDC1 (plexin domain containing 1)
- DIAPH1 (diaphanous related formin 1)
- DPP3 (dipeptidyl peptidase 3)
- DPY19L2P2 (DPY19L2 pseudogene 2)
- CD6 (CD6 molecule)
- CTNND1 (catenin delta 1)
- CCHCR1 (coiled-coil alpha-helical rod protein 1)
- SPINK2 (serine peptidase inhibitor Kazal type 2)
- SLC30A10 (solute carrier family 30 member 10)
- XBP1 (X-box binding protein 1)
- ZNF862 (zinc finger protein 862)
- DNAJC16 (DnaJ heat shock protein family (Hsp40) member C16)
- CRIPT (CXXC repeat containing interactor of PDZ3 domain)
- BDH2 (3-hydroxybutyrate dehydrogenase 2)
- KNOP1 (lysine rich nucleolar protein 1)
- PLEKHH3 (pleckstrin homology, MyTH4 and FERM domain containing H3)
- CCL5 (C-C motif chemokine ligand 5)
- ADAMTS8 (ADAM metallopeptidase with thrombospondin type 1 motif 8)
- SSTR3 (somatostatin receptor 3)
- CDC25B (cell division cycle 25B)
- SPPL2B (signal peptide peptidase like 2B)
- POLR3F (RNA polymerase III subunit F)
- PLP1 (proteolipid protein 1)
- RFPL2 (ret finger protein like 2)
- ASAP3 (ArfGAP with SH3 domain, ankyrin repeat and PH domain 3)
- FGA (fibrinogen alpha chain)
- KRT31 (keratin 31)
- CA6 (carbonic anhydrase 6)
- ANO10 (anoctamin 10)
- GP2 (glycoprotein 2)
- EVPL (envoplakin)
- SIKE1 (suppressor of IKBKE 1)
- CDT1 (chromatin licensing and DNA replication factor 1)
- BTG3 (BTG anti-proliferation factor 3)
- ATP6V0A2 (ATPase H+ transporting V0 subunit a2)
- ADGRE5 (adhesion G protein-coupled receptor E5)
- GM2A (ganglioside GM2 activator)
- CD7 (CD7 molecule)
- FXYD5 (FXYD domain containing ion transport regulator 5)
- PLXNA1 (plexin A1)
- DNAH9 (dynein axonemal heavy chain 9)
- HTR2C (5-hydroxytryptamine receptor 2C)
- G6PC2 (glucose-6-phosphatase catalytic subunit 2)
- CPSF7 (cleavage and polyadenylation specific factor 7)
- CD24 (CD24 molecule)
- FEV (FEV transcription factor, ETS family member)
- ADCK2 (aarF domain containing kinase 2)
- BMP2K (BMP2 inducible kinase)
- RNASEH2A (ribonuclease H2 subunit A)
- BAZ2A (bromodomain adjacent to zinc finger domain 2A)
- BIRC3 (baculoviral IAP repeat containing 3)
- ERLIN1 (ER lipid raft associated 1)
- ATP6V1D (ATPase H+ transporting V1 subunit D)
- PLS3 (plastin 3)
- BET1 (Bet1 golgi vesicular membrane trafficking protein)
- EAF2 (ELL associated factor 2)
- PLXNB1 (plexin B1)
- RPL18 (ribosomal protein L18)
- SPN (sialophorin)
- DNPH1 (2'-deoxynucleoside 5'-phosphate N-hydrolase 1)
- CDH17 (cadherin 17)
- CRHR2 (corticotropin releasing hormone receptor 2)
- SOD2 (superoxide dismutase 2)
- CNOT6 (CCR4-NOT transcription complex subunit 6)
- ABHD5 (abhydrolase domain containing 5, lysophosphatidic acid acyltransferase)
- BEND5 (BEN domain containing 5)
- CRCT1 (cysteine rich C-terminal 1)
- ITGB5 (integrin subunit beta 5)
- PODXL (podocalyxin like)
- SRPK3 (SRSF protein kinase 3)
- GATA3 (GATA binding protein 3)
- PPP1R17 (protein phosphatase 1 regulatory subunit 17)
- TSPAN6 (tetraspanin 6)
- SRC (SRC proto-oncogene, non-receptor tyrosine kinase)
- BNIP3L (BCL2 interacting protein 3 like)
- SLC22A1 (solute carrier family 22 member 1)
- DKFZP547G183
- LPGAT1 (lysophosphatidylglycerol acyltransferase 1)
- TNFRSF4 (TNF receptor superfamily member 4)

Gene set: CPC006 U937 6H-losartan potassium-160.0
